Gene set: SARS-BatSRBD_96Hour_23935999_GSE47962
Species: Homo sapiens
Database: Harmonizome dataset GEO Signatures of Differentially Expressed Genes for Viral Infections
Study: GSE47962
Link: http://www.ncbi.nlm.nih.gov/geo/query/acc.cgi?acc=GSE47962
Set type: virus perturbation
Association: gene-virus associations by differential expression of gene following viral infection
Measurement: gene expression by microarray

Increased expression (300):
EIF2AK2 IFITM3 ZNF493 ERCC2 PCTP USP18 CCT6A2P RIGI USP41P JAGN1 HERC5 STAT6 PSME2 ZNF600 ATF6B RBM11 IFIT5 VEZF1 MLKL SLC25A28 BTN3A1 RNMT DDX60 AP1G1 NCOA2
ZBTB38 DNAJC9 IFIH1 CBR4 OASL XRN1 DDX52 NMI ZNF761 XPNPEP1 MTMR8 UNK SECISBP2L ZKSCAN1 UBE2L6 DHX58 ZNF430 FOS SLPI PLSCR1 PARP14 VMP1 ZNF274 ZDHHC21 HES1
ZNF862 SEC22B CFLAR NRDC OAS2 NUB1 BST2 NUPR1 PHF11 PRP4K SON TRIM14 ZNF137P XAF1 RCOR2 LILRP2 IFIT3 C6orf62 HLA-C SAMD9L OAS3 MALSU1 IFIT2 PCP2 SMA4
ZNF320 LOC100505502 ZNF468 ALDH1A3 NSD3 NBPF15 CD55 TNFRSF14 IFI44 EGFL8 CROCCP2 ROBO3 TMOD4 DMTF1 ENGASE GNAZ CLK3 ZNF564 HCG18 ALPK1 USP32P2 GOLGA6A CPN2 SFSWAP PDLIM5
IRF7 ZNF160 APOBEC3G OFD1 IFITM2 RSAD2 CNPY2 USP34 TLK2 NTF4 OAS1 MAPK10 SDCCAG8 GOLGA2P2Y ISG15 COL11A2 R3HDM2 STAT1 CSNK1A1 HCN3 MX2 DHX8 ZRSR2 RAD9A ZNF417
IFI35 ZNF429 ZNF808 HPS1 LIN7B DTX3L NR2F2-AS1 ZNF587 SP110 HSH2D BEND7 TMEM187 MX1 HCN2 MLX XIAP SHISA5 SLC25A52 NLRC5 PVRIG IFIT1 RNF31 CCDC149 LOC100287704 ZNF207
NMT1 BNIP2 SREK1 HDX TDRD7 GLRX PNPT1 RNF213 SP140 BTN3A2 SCO2 TNFSF13B IFI44L ARIH2 H4C8 TEAD3 SOFU1 PNPLA7 FGFBP2 TUG1 ZNF266 PLA2R1 PRELID2 CARD17P REL
SHFL ZMYM2 LRRC37B SAMD9 CTRL CARD16 RPL32P3 USP30-AS1 PARP9 RDH14 HLA-G FCGRT ABAT SLFN12 TSC1 LMF1 CBR3-AS1 MED13 NUP85 ETV3 TOR1B OPLAH WASHC4 CSRNP1 PMEL
MLLT6 CRYZL1 LOC494150 CPT1B WTAP MATCAP1 APRG1 PRKRIP1 DDX60L DAZAP1 ATOSA FAM133CP LUC7L CCDC93 GOLGA1 TRIM22 GBP3 DDO NBPF3 EPSTI1 LOC727820 SLC15A3 HLA-DRB4 AOC3 COG3
LOC100506990 IFITM4P ZCCHC8 LAMP3 BCS1L TTC17 TNFSF10 FASTK FOSB RTP4 SMAD1 CEP72 SETX ESRP1 UBE2G2 ZNF596 ZFP41 ADCY4 CHAC1 CELF6 RNPC3 MRPL48 TRIM25 CTTN TNKS
ERVK13-1 DCLRE1C ZNF708 SAMD11 EXOC7 RABEP1 BDP1 EXOSC10 LCOR TLR3 MECOM ELMOD3 ITIH4 USP4 SUGP2 TREX1 NOXA1 SECTM1 VHL CHMP4B IFI6 TATDN2 POLK UBQLNL GPR143
ETV7 RAB5IF PCNP BATF2 ZNF34 CLDN15 ISG20 B2M ZNF107 LRRC14 RABGAP1L LRRC37A3 ZNF141 OXSR1 SH3BP2 HERC2P2 ZFP36 GOLGA6L9 PRPSAP1 PPA1 GGT6 NAPSB ZNF547 HNRNPH1 PSMA6

Decreased expression (300):
MAPK14, TCTN3, ARCN1, UBE2D2, CHCHD2, HSPA5, TOB2, TUBG1, YPEL1, LANCL2, EIF4A3, NHSL1, JAK1, DDB1, CLTA, FARS2, CDV3, UBE2D4, RSPH9, MBD1, F12, SCFD2, RPS6KA1, TRMT112, GART,
MKNK2, ARF3, CPA4, TMEM250, ZNF609, TUBG2, AKR7A3, ARPC1B, HAPSTR1, MAPK1, DEXI, UBE2L3, DOLK, FAM168B, AVEN, INKA1, CDK2AP2, OSBP, H2BC26, GCC1, CALM3, POLD2, DPP3, MOGS, ACOT7,
DNAAF10, LOC100132831, TRIP12, TRIM8, MRPL52, GLG1, LRRC37BP1, CDC42BPA, METTL2A, UBE3C, CLN8, TTC4, LINC00649, TNFRSF21, NTRK2, STX18, MYOF, HRH1, TTLL11, PPFIBP1, PDRG1, RANGRF, ALAS1, PRKAR2A, LENG1,
TAF3, TMEM102, IWS1, H4C6, LIMD1, UBE2J2, MTF1, ARPC5L, ENTPD3, CAPN9, TLE5, IRAG1, ACYP2, DDX42, WSB2, MAP7D2, UBQLN2, TGFBR1, MZT2B, LARS2, ERCC1, TMEM61, THBD, TADA3, FUT8,
BCORL1, TMED10, WDR82, PEX16, NAA11, CNPY3, APLP2, COPS6, CLPP, RBM15B, SIPA1L1, PITPNB, CDCA4, PLP2, CCT7, DCTD, INTS5, ADAP1, SPATA2, GBF1, PDIA3, C8orf33, RNF10, NECTIN1, SLC25A4,
TMEM134, RNF32-DT, ARPC2, NOP56, ANAPC7, CCNI, SIVA1, LOC344967, TLE3, SHC1, RIN1, SLC2A1, PTPN9, USP10, ZNF395, PEMT, MED12, USP7, TOR4A, ANAPC15, CDK7, GNB1L, SERPINB5, PKP3, BRD3,
PICALM, KCTD15, ALKBH5, TWF2, SIK2, RNF167, COASY, CDH1, RER1, CHP1, TLL2, RNPEP, BAD, GNG12, MYO5A, TXLNA, PCYOX1L, PYCARD, MED16, TXN, SLC2A9, C5orf24, PPFIA1, MED14, MAP7D3,
TTLL12, WBP11, EIF4H, NSDHL, PAIP2B, SLC25A1, VILL, PARS2, SMARCC1, SZRD1, PLPBP, AHCY, SEC16A, RBM8A, FDXR, XTBD1, WIPF2, CUL5, MAP3K2, PES1, EGFR, POLR2I, HCFC1, WARS2, RELA,
CSNK2A1, TYMS, PPIA, CYB5D2, TP73, GPI, NAA10, UFC1, GNG5, ARPC1A, GTF3C4, PLXNA2, SH3RF1, R3HDM4, KXD1, STK32C, LDB1, MAOB, PPP3CA, DOK4, HNRNPA0, ZNF414, BPNT2, TSLIG3A, NDEL1,
MACROH2A1, CCN5, FUT3, TMEM131, GPR39, GLE1, PSMD2, TMUB1, UBE2R2, ERG, PPP3CB, ATP1A4, ACTR5, FBXL20, MMACHC, EIF2S2, MICOS13, CLIC1, MYG1, RPL7L1, TTI2, SCAF4, VKORC1L1, TMX4, REXO4,
PMM1, PABPC1, ATIC, UNG, OGFOD2, DHPS, TCOF1, SNRNP25, ERGIC3, KDELR2, ZNF282, FTO, SF3B5, RPN2, EFCAB6, TP53TG1, TUSC2, SEC13, GNAS, ABHD15, DDX23, EID2B, FBXO38, KCNK6, CBX1,
UBE2E3, H1-10, NBL1, RETSAT, SPG21, MLYCD, WWC2, PIGC, MECP2, MGC34796, RASAL3, PUM1, ZNF396, ELOA, LRRC8E, NRG4, BORCS6, YIF1A, PACSIN2, DCTN3, PEX26, TFDP1, UBE2Q1, KRT86, ARPIN-AP3S2
